Organism: Homo sapiens
Source: Harmonizome dataset Carcinogenome Chemical Perturbation Carcinogenicity Signatures
Set type: small molecule perturbation
Association: gene-small molecule perturbation associations by differential expression of gene following small molecule perturbation
Measurement: gene expression by L1000 assay

Increased expression (36):
- CARMIL1 (capping protein regulator and myosin 1 linker 1)
- STIMATE (STIM activating enhancer)
- PPARG (peroxisome proliferator activated receptor gamma)
- PRR15L (proline rich 15 like)
- CASP2 (caspase 2)
- MAMLD1 (mastermind like domain containing 1)
- GNAI1 (G protein subunit alpha i1)
- PEX11A (peroxisomal biogenesis factor 11 alpha)
- TLR4 (toll like receptor 4)
- PHKA1 (phosphorylase kinase regulatory subunit alpha 1)
- WDTC1 (WD and tetratricopeptide repeats 1)
- JADE2 (jade family PHD finger 2)
- CCL18 (C-C motif chemokine ligand 18)
- LRP3 (LDL receptor related protein 3)
- CCNF (cyclin F)
- GPER1 (G protein-coupled estrogen receptor 1)
- MCM3 (minichromosome maintenance complex component 3)
- DYRK3 (dual specificity tyrosine phosphorylation regulated kinase 3)
- CYCS (cytochrome c, somatic)
- CTSL (cathepsin L)
- TCTN2 (tectonic family member 2)
- RPAIN (RPA interacting protein)
- EFNA1 (ephrin A1)
- HSPA1A (heat shock protein family A (Hsp70) member 1A)
- PYGB (glycogen phosphorylase B)
- NOSIP (nitric oxide synthase interacting protein)
- FAM50B (family with sequence similarity 50 member B)
- UFM1 (ubiquitin fold modifier 1)
- CDC45 (cell division cycle 45)
- KCTD17 (potassium channel tetramerization domain containing 17)
- NVL (nuclear VCP like)
- SACS (sacsin molecular chaperone)
- SCN1B (sodium voltage-gated channel beta subunit 1)
- C2CD2 (C2 calcium dependent domain containing 2)
- CLBA1 (clathrin binding box of aftiphilin containing 1)
- CYB561D2 (cytochrome b561 family member D2)

Decreased expression (18):
IARS2, GNAS, USP6NL, LDHD, GTPBP8, CCNB2, ADI1, NGRN, PEG10, NPTN, PCK2, NRIP1, MAPK13, PDHX, CCKBR, PRCC, ZNF155, NDST2

Set: CRCGN011_HEPG2_24H:N15
2-(4-amino-2-nitroanilino)ethanol 5.32 um perturbation at 24 h in HEPG2 (Carcinogenome)
